Set: LJP006 BT20 24H-radicicol-0.37
Species: Homo sapiens
Database: Enrichr library LINCS L1000 Chem Pert
Set type: genes differentially expressed after treatment with a drug or compound
Resource: https://clue.io/

Up-regulated or higher (50):
- ACAA2 (acetyl-CoA acyltransferase 2)
- ACSL1 (acyl-CoA synthetase long chain family member 1)
- ADGRG2 (adhesion G protein-coupled receptor G2)
- AKR1C3 (aldo-keto reductase family 1 member C3)
- APOD (apolipoprotein D)
- ATP1B1 (ATPase Na+/K+ transporting subunit beta 1)
- BAG3 (BAG cochaperone 3)
- BEX1 (brain expressed X-linked 1)
- CCL20 (C-C motif chemokine ligand 20)
- COL3A1 (collagen type III alpha 1 chain)
- CST3 (cystatin C)
- E2F2 (E2F transcription factor 2)
- EMX2 (empty spiracles homeobox 2)
- ENPP2 (ectonucleotide pyrophosphatase/phosphodiesterase 2)
- ENPP4 (ectonucleotide pyrophosphatase/phosphodiesterase 4)
- FHL1 (four and a half LIM domains 1)
- FOXO4 (forkhead box O4)
- GULP1 (GULP PTB domain containing engulfment adaptor 1)
- HK2 (hexokinase 2)
- HSPA1A (heat shock protein family A (Hsp70) member 1A)
- HSPA6 (heat shock protein family A (Hsp70) member 6)
- HSPA8 (heat shock protein family A (Hsp70) member 8)
- JMJD6 (jumonji domain containing 6, arginine demethylase and lysine hydroxylase)
- KCNMA1 (potassium calcium-activated channel subfamily M alpha 1)
- KDM3A (lysine demethylase 3A)
- ME1 (malic enzyme 1)
- MFAP5 (microfibril associated protein 5)
- NFASC (neurofascin)
- NPTX2 (neuronal pentraxin 2)
- PCP4 (Purkinje cell protein 4)
- PDZD8 (PDZ domain containing 8)
- PLEKHB2 (pleckstrin homology domain containing B2)
- PLPP3 (phospholipid phosphatase 3)
- PRAME (PRAME nuclear receptor transcriptional regulator)
- PRUNE2 (prune homolog 2 with BCH domain)
- QPCT (glutaminyl-peptide cyclotransferase)
- RAB11FIP2 (RAB11 family interacting protein 2)
- RYBP (RING1 and YY1 binding protein)
- SCGB2A1 (secretoglobin family 2A member 1)
- SELENOP (selenoprotein P)
- SLC2A1 (solute carrier family 2 member 1)
- SLC7A11 (solute carrier family 7 member 11)
- SLIT2 (slit guidance ligand 2)
- SPINK1 (serine peptidase inhibitor Kazal type 1)
- SRGN (serglycin)
- TENT5A (terminal nucleotidyltransferase 5A)
- TNS1 (tensin 1)
- TSPAN13 (tetraspanin 13)
- UCHL1 (ubiquitin C-terminal hydrolase L1)
- ZDHHC6 (zDHHC palmitoyltransferase 6)

Down-regulated or lower (75):
ABCA8 ALDH1A3 ALOX5 AMDHD2 ANXA1 ANXA3 AREG BST2 C3 CAPN1 CCN1 CDH1 CDH3 CDK4 CSTA DAZAP1 DUSP10 EFEMP1 EGFR EREG F3 FABP4 FHL2 GADD45A GALE
GATA3 GFOD1 HACD3 ID1 IER3 IGL IL32 ISG15 ITGA6 ITGB1BP1 ITGB4 JCHAIN JPT1 JUN KLK10 KRT17 KRT5 LAMB3 LGALS1 MACF1 MKNK1 MMP3 MTUS1 MXRA5 NAGK
NLRP2 NXN PALLD PHLDA1 PIEZO1 PLAU PLCB3 PLK2 RARRES1 RASIP1 RBP1 RRAS2 SERPINF1 SFRP1 SFRP4 SLC5A6 TFPI2 TM4SF1 TNFAIP2 TP53I3 TPM1 TRIM29 VAMP1 VTCN1 WFS1
